Gene list: CPC003 HCC515 24H-BRD-K37865504-10.0
Species: Homo sapiens
Database: Enrichr library LINCS L1000 Chem Pert
Set type: genes differentially expressed after treatment with a drug or compound
Resource: https://clue.io/

Up-regulated or higher (41):
ANKRA2 ASAP2 B4GALT7 BATF BIRC3 C1QA C1QB CACNG4 CACNG5 CAPN9 CCL18 CD22 CENPS CHRNA9 CHRNG CIB2 COPZ2 CXCR5 DAPK1 DSG2 EPS8L1 GHR GNAI2 HSPG2 HTR1A
HTT IDUA JPT2 MBNL1 NOSIP PPARG RBCK1 RPN1 SH3BP5 SLC25A16 STK10 STUM TFDP1 TFEB TSC22D3 UBE2J1

Down-regulated or lower (74):
- TM4SF1 (transmembrane 4 L six family member 1)
- DCAF13 (DDB1 and CUL4 associated factor 13)
- ABHD2 (abhydrolase domain containing 2, acylglycerol lipase)
- PPIA (peptidylprolyl isomerase A)
- CRB1 (crumbs cell polarity complex component 1)
- ELK4 (ETS transcription factor ELK4)
- DCAF15 (DDB1 and CUL4 associated factor 15)
- CYTH1 (cytohesin 1)
- DUSP3 (dual specificity phosphatase 3)
- BRD3OS (BRD3 opposite strand)
- CDK10 (cyclin dependent kinase 10)
- NR3C1 (nuclear receptor subfamily 3 group C member 1)
- ANAPC5 (anaphase promoting complex subunit 5)
- BLOC1S1 (biogenesis of lysosomal organelles complex 1 subunit 1)
- CALY (calcyon neuron specific vesicular protein)
- CNOT4 (CCR4-NOT transcription complex subunit 4)
- BICD2 (BICD cargo adaptor 2)
- DTNA (dystrobrevin alpha)
- ATP2A3 (ATPase sarcoplasmic/endoplasmic reticulum Ca2+ transporting 3)
- ANK2 (ankyrin 2)
- IKBKE (inhibitor of nuclear factor kappa B kinase subunit epsilon)
- IFRD1 (interferon related developmental regulator 1)
- FZD2 (frizzled class receptor 2)
- KCNA10 (potassium voltage-gated channel subfamily A member 10)
- FERMT2 (FERM domain containing kindlin 2)
- CREB3L1 (cAMP responsive element binding protein 3 like 1)
- IL16 (interleukin 16)
- DEFB1 (defensin beta 1)
- BLK (BLK proto-oncogene, Src family tyrosine kinase)
- FOLH1 (folate hydrolase 1)
- ARID5B (AT-rich interaction domain 5B)
- AKTIP (AKT interacting protein)
- ERAP1 (endoplasmic reticulum aminopeptidase 1)
- NFIL3 (nuclear factor, interleukin 3 regulated)
- CSGALNACT2 (chondroitin sulfate N-acetylgalactosaminyltransferase 2)
- KCNA2 (potassium voltage-gated channel subfamily A member 2)
- PHC1 (polyhomeotic homolog 1)
- ULK2 (unc-51 like autophagy activating kinase 2)
- H2AC4 (H2A clustered histone 4)
- IL27RA (interleukin 27 receptor subunit alpha)
- CHKB (choline kinase beta)
- CMAS (cytidine monophosphate N-acetylneuraminic acid synthetase)
- NR0B2 (nuclear receptor subfamily 0 group B member 2)
- FMO2 (flavin containing dimethylaniline monoxygenase 2)
- CLCNKB (chloride voltage-gated channel Kb)
- ACO2 (aconitase 2)
- ANGPT2 (angiopoietin 2)
- CALCRL (calcitonin receptor like receptor)
- ABCA1 (ATP binding cassette subfamily A member 1)
- HFE (homeostatic iron regulator)
- NR0B1 (nuclear receptor subfamily 0 group B member 1)
- PTPN21 (protein tyrosine phosphatase non-receptor type 21)
- ZNF10 (zinc finger protein 10)
- AGER (advanced glycosylation end-product specific receptor)
- WASF3 (WASP family member 3)
- PVR (PVR cell adhesion molecule)
- SMNDC1 (survival motor neuron domain containing 1)
- HAVCR1 (hepatitis A virus cellular receptor 1)
- BCL6 (BCL6 transcription repressor)
- ARID4B (AT-rich interaction domain 4B)
- LSR (lipolysis stimulated lipoprotein receptor)
- GLRX (glutaredoxin)
- KCNK5 (potassium two pore domain channel subfamily K member 5)
- PAFAH1B3 (platelet activating factor acetylhydrolase 1b catalytic subunit 3)
- IFI44L (interferon induced protein 44 like)
- ETF1 (eukaryotic translation termination factor 1)
- TOX4 (TOX high mobility group box family member 4)
- CASKIN2 (CASK interacting protein 2)
- CNOT8 (CCR4-NOT transcription complex subunit 8)
- HESX1 (HESX homeobox 1)
- PPFIBP2 (PPFIB scaffold protein 2)
- BMAL1 (basic helix-loop-helix ARNT like 1)
- LILRB3 (leukocyte immunoglobulin like receptor B3)
- FAM13A (family with sequence similarity 13 member A)
